Gene set: estradiol 5757 mouse GSE52711 sample 3120
Species: Mus musculus
Database: Enrichr library Drug Perturbations from GEO
Study: GSE52711
Set type: genes differentially expressed after treatment with a drug or compound
Resource: http://www.ncbi.nlm.nih.gov/geo/

Up-regulated or higher (280):
Pcp4l1, Polr2l, Tmem109, Fads3, Snhg5, Malat1, Rps27l, Pcna, Ppia, Gbp6, Clnk, Hnrnpab, Col1a2, Lmnb1, Cct3, Krtcap2, Hpf1, Cbx5, Cks1b, Orc6, Erh, Psmb5, Cfl1, Glrx3, Gm10481,
Pabpc4, Ca2, Ccdc38, Cox6a1, Srsf2, Hnrnpd, Rps12, Srsf6, Atp5f1b, Micos10, Nme2, Sec61b, Tuba1b, Bex3, Gm10653, Dut, Ern1, Psmc4, Cyb5a, Ndufa5, Rtn3, Ostc, D8Ertd738e, Tk1, Spcs3,
Cnbp, Snrpd2, Paics, Jdp2, Hspe1, Psma7, Fut8, Psme2, Topbp1, Ost4, Ubap2l, Snora33, Oaz1-ps, Ywhae, Lax1, Rps26, Psme3, Eef1a1, Pdia6, Sec61g, Pycard, Cdk4, Dtymk, Snrpa1, H2az1,
Hsp90aa1, Rpn1, Nutf2, Wdr83os, Eef1g, Gbp11, Srrt, Stmn1, Hspa8, Gnl3, Egfl7, Vegfa, Ccnb2, Atp5me, Uchl5, Itgae, Pnp, Gar1, Chlsn, Srrm2, Tap2, Gucy1a1, Pmf1, Anxa6, Lsm6,
Acox1, Snord3a, Znrf1, Sugp2, Tuba1c, Phxr1, Atp5f1e, Fmnl2, Lst1, Gm5523, Phb1, Bmal1, Abcg3, Rbbp7, Snap23, Mif, Cox6c, E2f1, Vdac1, Cysltr2, Gp9, Prdx4, Myl10, Xpo1, Ncbp3,
Gapdh, Ptprcap, Rplp1, Coxfa4, Aff4, Tnip3, Hnrnpdl, Lage3, Dctpp1, Tyms, Taf1d, Cops3, Pebp1, Nop10, Ppp2r2b, Fads2, Gria3, Arhgap6, Selenow, Hnrnpa2b1, Ldha, Hint1, Cetn3, Cdc6, Alg8,
Eif3i, Fkbp2, Rps2, Basp1, Ppm1g, Ptges3, Dusp6, Fbl, Chaf1a, Rps29, Atp5mf, Hmgn2, Actr3, Hspd1, Tpt1, Tex2, Nedd9, Nedd8, Ndufb6, Bace2, Gbp9, Atp5mj, Eif4a1, Adgre5, Serbp1,
Slc13a2, Atp5mc1, D030028M11Rik, G530012D18Rik, Elavl1, Clspn, Park7, Nme1, Noc2l, Ybx3, Coro1a, Hnrnpu, Creb5, Pim1, Fyb2, Haspin, Bhlhe40, Eef1d, BC005685, Sumo3, Selp, Ssr4, Snora7a, Rsl24d1, Cenps,
Hnrnph1, Mcm6, Rasa4, Gtf2h5, Itgam, Stt3a, Ide, Dnajc9, Ssr1, U2af2, Rab1b, Hmga1b, Rexo2, Adrb2, Psma4, Wdhd1, Cox6b1, Pold1, Trpc6, Uhrf1, Gm12070, Txn1, Pa2g4, Nfil3, Trip13,
Gspt1, Erdr1x, Slc25a3, S100a4, Nop56, Mthfd1l, Nrgn, Tbxas1, Bkgd, Slc16a12, Atp5mc3, Rbm3, Snord14d, Thbs1, Nap1l1, Gng11, Pygm, Banf1, Ttpa, Hdgf, Extl3, Ncapd2, Siva1, Hirip3, Cox5b,
Ptp4a3, Coro2a, Psmb9, Psmb4, Rpl36al, Chad, Psmd1, Gm6682, Ap2s1, Lig1, Ndufa12, Fubp1, Mlec, Gm5177, Snord14e, 5730408K05Rik, Cox7c-ps1, Gbp4, Ranbp1, Ndufa2, Gpx1, Tfdp1, C1qbp, Srm, Slc25a5,
Mela, Gpx3, Pgk1, Cebpa, Nhp2

Down-regulated or lower (320):
0610039K10Rik, 4930515G01Rik, Abr, Acyp1, Adgrg1, Alas1, Angpt1, Apoe, Arid1b, Art4, Atp6v1e1, AW112010, BC028528, Bcl9, Bgn, Bnip3l, Capza1, Cat, Ccdc50, Ccnd2, Cd164, Cd24a, Cd27, Cd34, Cd44,
Cd52, Cd81, Cdk6, Cdkn1b, Cited2, Clec2d, Clic1, Clk1, Cmas, Cmtm7, Cnn2, Copg2, Cpne2, Crebbp, Creg1, Crip1, Csnk1d, Csnk1e, Ctdsp2, Ctla2a, Ctla2b, Ctsd, Dach1, Dapp1, Dazap2,
Dctn4, Ddah2, Dkkl1, Dpf2, Dtx3, Dusp1, Dynlt1a, Eef2, Egr1, Eif2a, Eif3e, Eif3k, Eif4ebp2, Elf1, Elovl1, Enpp5, Erbin, Erg, Erich1, Etv3, Etv6, Eya2, F2r, Fam107b, Fam53b,
Fbrs, Fcer1g, Fli1, Foxj2, Foxo3, Foxp1, Galnt6, Gata2, Gcnt2, Gfi1b, Gimap6, Glmp, Glul, Gm2a, Gm5111, Gp5, Grina, Grn, Gstm1, Gstm3, Gstm5, Gstt2, Gtf2i, Gvin-ps3, Gvin1,
Gvin2, Gvin4, H1f1, H1f2, H1f4, H1f5, H2-Aa, H2-L, H2-T23, H2ac10, H2ac15, H2ac18, H2ac19, H2ac21, H2ac23, H2ac25, H2ac4, H2ac6, H2ac7, H2bc14, H2bc21, H2bc23, H2bc6, H2bc7, H2bc8,
H2bc9, H3c10, H3c11, H3c13, H3c14, H3c2, H3c3, H3c4, H3c7, H3f3b, H4c1, H4c14, H4c16, H4c18, H4c2, H4c3, H4c4, H4c8, H4c9, Hadh, Hba-a1, Hbb-b1, Hbb-bt, HIST1H2AP, Hscb,
Ier2, Ier3, Ifi203, Ifi211, Ifi27, Ifi44, Ifnar2, Insig1, Iqgap2, Irf2bp2, Irgm1, Irgm2, Itga2b, Jun, Kctd1, Kdm5b, Khk, Kit, Klhl24, Klk8, Kmt2a, Krt18, Lamp2, Laptm4a, Lat,
Lgals9, Lmo2, Lrch4, Ltb, Ly6a, Ly6e, Lyz2, Maged1, Map1lc3b, Mc5r, Mdc1, Mdga1, Mir21a, Mpl, Mpo, Msi2, Muc13, Myb, Myct1, Myl12b, Naca, Nceh1, Ncoa4, Ndrg1, Ndufa6,
Nfe2, Ngp, Ninj1, Nipsnap2, Nkg7, Myc, Nop53, Otub1, Paip2, Pbx1, Pdcd4, Pdk2, Pdlim1, Pdzk1ip1, Pf4, Pfdn5, Pigt, Pisd-ps3, Plcb2, Plek, Plxnc1, Pnrc1, Prkacb, Prtn3, Ptpn7,
Rab10, Rab37, Rabac1, Ramp1, Rbm38, Rbp1, Rbpms, Rcn3, Rela, Rgs10, Ripor2, Rmrp, Rn7sk, Rnase6, Rnasek, Rnf114, Rnf125, Zfp36, Rnf144a, Rnu2-10, Rny3, Rpl19, Rpl9, Rprl1, Rprl2,
Rprl3, Rps19, Rps5, Rps9, Rsrp1, Rsu1, Rtl8a, Runx3, S100a11, S100a8, S100a9, Scarna13, Scarna17, Scd2, Sdcbp, Selenop, Septin9, Serinc3, Serpinf1, Shisa5, Sirpa, Slc22a3, Slc35c1, Slc44a2, Slc48a1,
Slc68a1, Smim24, Smpdl3a, Snora23, Snord118, Snord32a, Snord3b4, Snord49b, Sox4, Spn, Srebf2, Stat1, Sumo1, Supt4b, Tacstd2, Tagap1, Tal1, Tceal8, Tcf4, Tcn2, Terc, Tes, Tfr2, Tgtp1, Tmbim6,
Tmem11, Tmem127, Tmsb10, Tnfrsf13c, Trim47, Trp53inp1, Tuba4a, Tuba8, Txnip, Uap1l1, Ube2i, Vat1, Vezf1, Wbp2, Ypel3, Zfp36l2, Zfp706, Zfp729a, Zfpm1, Zyx
